Set: IFNAR1 Stimulation of gene product human GSE53716 sample 3061
Species: Homo sapiens
Database: Enrichr library Gene Perturbations from GEO
Study: GSE53716
Set type: genes differentially expressed after knockdown, knockout, mutation or overexpression of the named gene
Resource: http://www.ncbi.nlm.nih.gov/geo/

Up-regulated or higher (442):
ABHD3, ACTR2, ADA2, ADAM10, ADAR, ADD3, AIDA, AIF1, ALOX5AP, ANP32E, ANXA2, ANXA4, ANXA5, AP1S2, APEX1, APOBEC3A, ARF4, ARF6, ARHGAP15, ARHGDIB, ARHGEF3, ARL6IP1, ARPC1B, ARPC3, ARPC5,
ARRDC3, ATG3, ATP5F1B, ATP5F1C, ATP5PD, ATRAID, BEX3, BIN2, BLVRA, BORCS7, BST2, BTG2, BZW1, C11orf58, C1orf162, C3AR1, C6orf62, C9orf72, CALM1, CALM2, CAP1, CAPN2, CAPNS1, CAPZA2, CARD16,
CASP1, CCNL1, CCR1, CD14, CD164, CD37, CD52, CD63, CD69, CD74, CDC42SE2, CDKN1C, CDV3, CEBPB, CFL1, CHCHD2, CHMP5, CIAO2A, CLEC2B, CLEC7A, CLIC1, CLK1, CMPK2, CNBP, COMMD8,
COPS5, COTL1, COX6C, COX8A, CREG1, CSF1R, CST3, CTSS, CWC15, CX3CR1, CXCL10, CXCR4, CYTIP, DAZAP2, DDIT4, DDX5, DDX60, DECR1, DEK, DNAJA1, DPM1, DPYSL2, DTX3L, DUSP1, DUSP6,
DYNLT1, EGR1, EGR2, EIF2AK2, EIF4A1, EIF4A2, EIF4H, ELF1, EMC4, EMP3, ENO1, EPB41L4A-AS1, EPSTI1, ERH, EVI2A, FCER1G, FCGR1BP, FCGR3A, FCN1, FGL2, FGR, FOS, GABARAP, GAPT, GBP1,
GCH1, GDI2, GIMAP2, GIMAP4, GLRX, GLUL, GNG5, GNS, GPCPD1, GRN, GTF3A, GZMA, GZMB, H2AC19, H2AZ1, H2BC12, H3-3B, HBA1, HBB, HCK, HCLS1, HERC5, HLA-B, HLA-DMA, HLA-DMB,
HLA-DPA1, HLA-DQA1, HLA-DRA, HLA-DRB1, HLA-DRB5, HLA-F, HLA-G, HLA-J, HMGB2, HMGN1, HMGN2, HMGN4, HMOX1, HNRNPA3, HNRNPDL, HNRNPK, HNRNPR, HSP90AA1, HSP90AB1, HSPA5, HSPA8, IAH1, ICAM2, ID2, IER2,
IER5, IFI16, IFI27, IFI30, IFI35, IFI44, IFI44L, IFI6, IFIT1, IFIT2, IFIT3, IFIT5, IFITM1, IFITM2, IFITM3, IFNGR2, IGHV3-23, IGLV2-23, IL2RB, IRF2, IRF7, IRF9, ISG15, ISG20, ITGA4,
ITM2B, JUNB, KCTD12, KIF5B, KLF10, KLF11, KLF4, LAP3, LAPTM4A, LCP1, LDHA, LGALS1, LGALS2, LGALS3BP, LGALS9, LILRA3, LILRB1, LILRB2, LMO2, LOC100505937, LOC100507328, LOC100510649, LY6E, LY86, LY96,
LYN, LYSMD2, M6PR, MAFB, MAP3K1, MARCKS, MARCKSL1, MAT2B, MCUB, MIR1244-3, MKRN1, MMADHC, MNDA, MOB1A, MORF4, MORF4L1, MPEG1, MS4A1, MS4A4A, MS4A6A, MS4A7, MT2A, MTPN, MX1, MX2,
MYD88, MYL12B, NAE1, NAGK, NAMPT, NBPF10, NBPF11, NBPF14, NBPF15, NCF2, NCKAP1L, NDUFA1, NDUFA12, NDUFB5, NEAT1, NEDD8, NFKBIZ, NKG7, NLRC5, NMI, NONO, NORAD, NOTCH2, NPC2, NPM1,
NPTN, NRIP1, NSA2, NT5C3A, NUCLEOLIN, OAS1, OAS2, OAS3, OASL, OAZ1, OPHN1, PARP12, PARP9, PCBP1, PDCD10, PGAM1, PGK1, PHF11, PIGY, PIK3AP1, PLAAT4, PLAC8, PLSCR1, PNPT1, PPA1,
PPP1CB, PPP1CC, PPT1, PRDX1, PRELID1, PRF1, PRR13, PSAP, PSMA1, PSMA4, PSMA6, PSMB1, PSMB10, PSMB3, PSMB8, PSMB9, PSME1, PSME2, PSMG2, PTGES3, PTP4A2, PTPRC, RAB10, RAB5IF, RAB8A,
RAC2, RAN, RAP1B, RASSF3, RASSF5, RBMS1, RBX1, RGS2, RHOA, RHOB, RNASE2, RNASET2, RNF13, RNF139, RPIA, RPL36AL, RPLP0P6, RPS25, RPS26, RPS27L, RRAS, RSAD2, RTN4, RTRAF, S100A10,
S100A11, S100A4, SAMD9, SAMD9L, SARAF, SAT1, SBDS, SCO2, SCP2, SELENOF, SELL, SERBP1, SERINC1, SERPINA1, SF3B6, SGK1, SH2B3, SH3BGRL, SHISA5, SHOC2, SIGLEC1, SKP1, SLC25A3, SLC31A2, SLC7A7,
SMAP1, SMCHD1, SNHG1, SOD1, SP110, SPCS1, SQOR, SRGAP2C, SRGN, SRP14, SRP9, SRSF3, STARD7, STAT1, SYNGR2, TAF7, TAP1, TCL1A, THEMIS2, TIMP1, TM9SF2, TMBIM6, TMED2, TMEM123, TMEM126A,
TMEM167A, TMEM230, TMEM50A, TMSB10, TMSB4X, TNFSF10, TNFSF13B, TOB1, TPP1, TRAM1, TRAV20, TRIM22, TRMT112, TRMT5, TUBA1A, TUBA1B, TUBA1C, TXNIP, TYROBP, UBA3, UBC, UBE2D3, UBE2L6, UBQLN2, UQCR10,
UQCRFS1, USP18, VAMP3, VAMP8, WARS1, WASHC2C, WASHC4, WDFY1, XAF1, XRCC5, YBX1, YPEL5, YWHAQ, YWHAZ, ZCCHC2, ZFP36, ZRANB2

Down-regulated or lower (158):
ACSL1, ACTB, ACTG1, AQP9, ARHGAP45, ATP2B1-AS1, BASP1, BCL11B, C16orf54, CCL20, CCL3, CCL4, CCL5, CD83, CMBL, CRLF3, CSF3R, CUTA, CXCL2, CXCL3, DCAF6, EEF1A1, EEF1A1P9, EEF1B2, EEF1D,
EEF1G, EEF2, EIF3L, EIF4B, FAU, FBL, G0S2, GIMAP7, GOLGA8H, GPR183, GZMH, H3P6, HCAR3, HLA-A, HNRNPA1L2, ICAM1, ICAM3, IER3, IGHG2, IL1B, IL1RN, IL6, IL7R, KCNJ2, LINC00623,
LOC100131993, LTA4H, LYZ, MIR155HG, MRPL33, MT-ATP6, MT-CO1, MT-CO2, MT-CO3, MT-ND3, MT-ND4, NACA4P, NCOA4, NDUFS5, NFKBIA, NIBAN1, NINJ1, NLRP3, NOP53, NOTCH2NLA, NRGN, NUMBL, PABPC1, PABPC3, PFKFB3,
PLAUR, PLEK, PPBP, PPP1R15A, PSMD6-AS2, PTGS2, PTMAP5, PTX3, RFLNB, RNF19B, RPL10, RPL10A, RPL12, RPL13, RPL13A, RPL13AP6, RPL15, RPL17, RPL19, RPL21, RPL22, RPL23, RPL23A, RPL26, RPL27,
RPL27A, RPL29, RPL3, RPL30, RPL31, RPL32, RPL34, RPL35, RPL36, RPL36A, RPL37A, RPL38, RPL39, RPL4, RPL41, RPL5, RPL7, RPL7A, RPL8, RPL9, RPLP0, RPLP1, RPLP2, RPS11, RPS12,
RPS14, RPS14P3, RPS16, RPS17, RPS18, RPS2, RPS20, RPS21, RPS23, RPS28, RPS29, RPS3, RPS3A, RPS4X, RPS5, RPS6, RPS8, S100A12, S100A9, SACM1L, SERPINB2, SLC25A6, SOD2, SORL1, TMA7,
TNF, TNFAIP8, TOMM7, TPT1, TXNDC5, UBA52, VPS51, YWHAG
